# ethisterone-2366

Organism: Homo sapiens
Source: Harmonizome dataset CMAP Signatures of Differentially Expressed Genes for Small Molecules
Set type: small molecule perturbation
Association: gene-small molecule associations by differential expression of gene following small molecule perturbation
Measurement: gene expression by microarray

Increased expression (98):
ALDH7A1, ANK1, APOE, ATP6AP2, ATP6V1C1, BLTP1, BMPR2, CACNG2, CAPRIN2, CBLIF, CDR2L, CEACAM3, CHRNA3, CST1, CTNND1, CTNND2, DRAP1, ERAP1, FGF17, FLOT2, FOXRED2, FSD1, G0S2, GOSR2, GPRIN2,
GRIP2, GSTA3, HEYL, HPR, HSPB6, HSPG2, IL1R1, JRK, KCNA6, KCNJ1, KDM4C, KIF1A, LATS1, LOC100131532, LPAR4, MAX, MRAS, MTSS2, MVK, N4BP2L2-IT2, NF1, NNAT, NPEPL1, NPM3, OR7A10,
PCDHGA11, PCNX1, PCYT1A, PECR, PEX5, PHF20L1, PHF3, PIAS3, PLK4, PPP2R5C, PPP4R4, PTP4A3, PYGB, RABGAP1L, RAD50, RUNX1, SC5D, SCRG1, SCUBE3, SEZ6L2, SIDT2, SIGIRR, SLC11A1, SLC12A8, SLC22A1,
SLCO1B3, SLCO2A1, SRSF7, SSX1, STS, TAF15, TBX10, TFR2, TLX2, TNFAIP2, TNK1, TPM1, TRIB2, TRIM48, VAMP1, VCAN, WWP2, XDH, ZBTB22, ZFX, ZNF337, ZNF43, ZNF484

Decreased expression (95):
ABHD18, ACTR8, ADAM23, AGPAT3, ANP32A-IT1, ATG16L1, ATG9A, ATP8B1, C6orf47, CBL, CDK3, CEP70, CNN2, DAPP1, DDIT3, EFHC1, ELP6, FBXW12, FHL3, FJX1, GATC, GINS4, GMEB1, GRAMD1B, GUSBP3,
HOOK2, IFT46, ITGA2, ITPKB, KATNBL1, KCNMB3, KIAA0894, KLHDC4, LRCH3, LRRC37A3, LRRC42, MAPK3, MED15, MRPL52, NIPAL2, NR1H2, NUDT6, PCYOX1, PDPR, PIK3C2B, PIM2, PLA2G15, PMCH, POLR1B, PRKAB2,
PRKAR2B, PRRG4, QTRT2, RETREG1, RHOC, RNF125, RNF19A, RNF31, RUFY2, SARS2, SCD5, SERINC5, SH2B2, SLC26A6, SLC35H1, SLCO4A1, SMR3A, SND1-IT1, SNIP1, SPATA2L, ST3GAL1, STAG3L1, SURF2, SUZ12P1, SYNJ2BP,
TBCCD1, TGM5, TIMM50, TOR4A, TRAC, TRIM22, TSPAN13, TTC4, UBQLN4, UEVLD, VASP, WDR62, XRCC3, ZHX2, ZNF160, ZNF197, ZNF324, ZNF426, ZNF652, ZNF721
